# MGS179 Murine tibialis anterior age8wk mdx v ctl PMID 16261416

Organism: Mus musculus
Source: Enrichr library SysMyo Muscle Gene Sets
Set type: genes differentially expressed in disease samples or models against controls
Resource: http://sys-myo.rhcloud.com/

Up-regulated or higher (12):
Ankrd1, C1qtnf3, Col3a1, Ctss, Lgals3, Lilrb4b, Mest, Mmp12, Myh3, Myl4, Rrad, Vcam1

Study: PMID:16261416
